# Cbfb-Smmhc Triggers Disrupting Dynamics GSE101788 1

Organism: Homo sapiens
Source: Enrichr library RNAseq Automatic GEO Signatures Human
Set type: genes differentially expressed between conditions of a GEO RNA-seq study

Up-regulated or higher (250):
AARS1, ABHD17C, ACSL1, ADGRG5, ADM2, ANKRD37, AP3S2, ARID4A, ARID5A, ARRDC3, ASNS, ATF3, ATF4, ATOSA, BBC3, BHLHE40, BIRC2, BIRC3, BMP6, BNIP3L, BRAF, BUD31, C3orf86P, CABLES1, CARS1,
CBS, CCPG1, CD69, CD83, CDKN1A, CEBPB, CEBPG, CEMIP, CEP57, CHD2, CHIC2, CHST11, CLIC4, CLK1, CREBRF, CREM, CSGALNACT2, CSNK1A1, CSRNP1, CXCL8, CYP51A1, DCTN4, DDIT3, DDIT4, DENND5A,
DNAJB1, DNAJB4, DNAJB6, DOCK11, DPYSL3, DUSP1, DUSP10, DUSP16, EIF1, EIF2S2, EIF5, ELF1, EPC1, EPRS1, FADS2, FAM13B, FAM53C, FNIP1, FOSL2, FOXO3, FTH1, GAB2, GABARAPL1, GARS1, GBE1,
GCC1, GGPS1, GOLPH3L, GOT1, GPR108, GPT2, GRB10, GYPC, H1-10, H2AC6, H3-3B, HAVCR2, HBP1, HERPUD2, HMGCS1, HMOX1, HSD17B7, HSPA1A, HSPA1B, HVCN1, IFRD1, IL1RAP, IL21R, IL9R, ING3,
INTS7, IRAG2, JDP2, JOSD1, JUN, JUND, KDM3A, KLF3, KLF6, KLHL24, KRCC1, KYAT3, LGALS12, LPXN, LRRC37B, MAFF, MALT1, MAP1LC3B, MAP2K5, MARS1, MBNL2, ME1, MTHFD1L, MTHFD2, MTMR10,
MTO1, MTRNR2L12, MXD1, NARS1, NDRG1, NFIL3, NFKB1, NFKB2, NFKBIA, NIBAN1, NKD1, NR4A1, NR4A2, NR4A3, OGA, OSER1, PAG1, PCK2, PDE4B, PDE4D, PER1, PHF21A, PHTF1, PIBF1, PLEKHA2,
PLEKHA5, PLIN2, PLRG1, PMAIP1, PMEPA1, PNRC1, POLR3C, PPP1R10, PPP1R15A, PPP1R16B, PPP2R5C, PRKAR1A, PSAT1, PSEN1, PTPN13, PTPN22, PXK, R3HCC1L, RAB30, RAB5A, RANBP9, RB1, RBM23, RCSD1, RELB,
RFFL, RGS1, RIOK3, RNF41, RPS6KA2, RRM2B, RSRC2, S1PR1, SAT1, SDC4, SEC23B, SERINC1, SESN2, SGK1, SH2D2A, SHMT2, SIPA1L1, SKIL, SLA2, SLC1A4, SLC2A3, SLC30A1, SLC38A2, SLC3A2, SLC7A11,
SLC7A5, SLC9A8, SLCO4A1, SLU7, SMOX, SQSTM1, STK40, STX5, SUPT20H, SWAP70, SYAP1, SYTL3, TAF1D, TAMALIN, TARS1, TCF4, TES, TFE3, THBS1, TIPARP, TM6SF1, TMEM135, TNFAIP3, TNFRSF1B, TREML2,
TRGC1, TRIB3, TRMT1L, TSC22D3, TTC7A, TUBA1A, TUBE1, TXNIP, UBALD2, UBE2B, UBE2H, UTY, WARS1, WASHC4, XAF1, XPOT, YARS1, ZBTB21, ZC3H12C, ZC3H6, ZC3H7A, ZFAND3, ZMYM5, ZNF280D, ZNF654

Down-regulated or lower (250):
LRFN4, TNPO2, KIT, ITPRIPL1, PPM1F, LZTS2, IMPDH1, PPP1R9B, AKAP1, UBE2G2, EI24, NR1D1, POLR1G, MSTO1, MYCBP, CAD, AGPAT5, NLN, MTAP, PPARGC1B, CTPS1, PM20D2, MCM2, SLC20A1, SRM,
PPRC1, UBL4A, GEMIN4, PODXL2, SLC39A14, JRK, ASPNAT, TAL1, SLC25A19, MARVELD1, C2CD2, SLC19A1, SRSF1, UBTF, PCNA, E2F8, TYMS, NRXN2, PDIA5, PPAN, TCN1, GATD1, APLN, ZFP36L2, POLR3H,
SEC61A1, PRDX1, SLC39A10, NOL6, SAPCD2, JPT2, SLC29A1, URB2, CCDC86, DUSP6, RFLNB, TMEM109, TM4SF1, CCNE1, TTF2, DHX33, SLFN11, HPDL, MRPS26, PLCXD1, AK4, MYC, NEURL1B, CCND1, WEE1,
FAM86C1P, CLSPN, POP1, ALDH18A1, TSLIG3A, BLTP2, SYNGR2, GFI1B, PLXNB2, UHRF1, CAVIN1, PPP1R14B, MAT2A, MYCN, UBASH3B, LPCAT4, TCF19, RRP1B, TMEM201, FEN1, ICMT, UXS1, SLC45A3, SOX12, PFAS,
KLHL21, B3GALT6, TCOF1, TRIP13, ARRB1, XPO5, AKT1, ZNF664, RRM2, SRSF2, MCM3, MACROH2A1, MCM10, AEN, TFAP4, MED22, E2F1, TXNDC5, BCL2, TNFRSF10A, TWNK, NOP16, SLC25A22, PLD6, SCARB1,
BRI3BP, NPR3, GATA2, LETM1, PNP, FAM20B, C3orf80, IFRD2, CCND3, NUP210, NECTIN1, RANBP1, KLF16, KNOP1, RBM12, TRIM27, CAMKK2, CBX6, CH507-9B2.5, PARP1, MARCKSL1, EIF4G1, PRDX4, FKBP1A, CPNE2,
PDIA4, RTN4R, CEBPA, ASB13, THEM6, ACSS1, COLGALT1, PIK3CD, NFIX, NOP9, UNG, SLC52A3, F2R, SIGLEC12, TTLL12, STMN1, PRKCD, DUSP7, CBX2, ALDH1B1, NRROS, NOLC1, PUS7, KIAA0930, WDR3,
SPN, EFHD2, MCM4, CITED2, EIF3B, SOX4, POLR1B, RNASE2, KANK1, RPS6KA4, CSF2RB, CLUH, MLEC, RNF144A, FUT4, IVD, KHSRP, ARHGDIA, HS6ST1, IGFBP4, EHD4, LARP1, SLC7A6, TUBA1B, VNN1,
ENDOD1, FABP5, WDR5, RPN2, NOP56, DNAAF5, IL1B, PAQR4, SH3PXD2A, TRIM14, AMD1, CTSA, CDCA7, TUBB, MT-ND6, TARDBP, PRXL2B, HNRNPAB, DKC1, TFDP1, THRA, UCK2, GJA1, S100A4, B4GALT2,
SLC16A1, CLEC11A, MYBBP1A, SELPLG, RPIA, EMILIN1, NDST1, NUCLEOLIN, MANEAL, LMNB2, TUBA1C, CENPB, DCAF4, KLHL23, ACTB, CDC25A, IVNS1ABP, GEMIN5, ZDHHC8BP, DIXDC1, VKORC1L1, FAM78A, RRS1, CLC, ATP8B2

Study: GSE101788
